Gene list: Clonidine (hydrochloride)_AN3 CA
Species: Homo sapiens
Database: Harmonizome dataset Tahoe Therapeutics Tahoe 100M Perturbation Atlas
Description: Clonidine (hydrochloride) perturbation in AN3 CA cell line (Tahoe Therapeutics)
Set type: drug perturbation
Association: gene-drug perturbation associations by differential expression of gene following drug perturbation
Measurement: gene expression by RNA-seq

Increased expression (100):
- PDE4D (phosphodiesterase 4D)
- PRKG1 (protein kinase cGMP-dependent 1)
- GBE1 (1,4-alpha-glucan branching enzyme 1)
- IMMP2L (inner mitochondrial membrane peptidase subunit 2)
- FNDC3B (fibronectin type III domain containing 3B)
- THSD4 (thrombospondin type 1 domain containing 4)
- PRELID2 (PRELI domain containing 2)
- HNRNPA2B1 (heterogeneous nuclear ribonucleoprotein A2/B1)
- PDE10A (phosphodiesterase 10A)
- AGAP1 (ArfGAP with GTPase domain, ankyrin repeat and PH domain 1)
- GSE1 (Gse1 coiled-coil protein)
- UTRN (utrophin)
- MYOF (myoferlin)
- CADM2 (cell adhesion molecule 2)
- FGFR1 (fibroblast growth factor receptor 1)
- HMGA2 (high mobility group AT-hook 2)
- TMSB4X (thymosin beta 4 X-linked)
- HNRNPU (heterogeneous nuclear ribonucleoprotein U)
- IGF2R (insulin like growth factor 2 receptor)
- TSHZ2 (teashirt zinc finger homeobox 2)
- PDE4B (phosphodiesterase 4B)
- TRIO (trio Rho guanine nucleotide exchange factor)
- NCOR2 (nuclear receptor corepressor 2)
- VEGFA (vascular endothelial growth factor A)
- HNRNPH1 (heterogeneous nuclear ribonucleoprotein H1)
- ZEB1 (zinc finger E-box binding homeobox 1)
- SMYD3 (SET and MYND domain containing 3)
- CTBP2 (C-terminal binding protein 2)
- NUMA1 (nuclear mitotic apparatus protein 1)
- MYO9A (myosin IXA)
- HIVEP2 (HIVEP zinc finger 2)
- EXOC4 (exocyst complex component 4)
- SFPQ (splicing factor proline and glutamine rich)
- SAMD4A (sterile alpha motif domain containing 4A)
- MACF1 (microtubule actin crosslinking factor 1)
- ZNF608 (zinc finger protein 608)
- KTN1 (kinectin 1)
- TPST1 (tyrosylprotein sulfotransferase 1)
- MYH10 (myosin heavy chain 10)
- HUWE1 (HECT, UBA and WWE domain containing E3 ubiquitin protein ligase 1)
- BCOR (BCL6 corepressor)
- H1-4 (H1.4 linker histone, cluster member)
- NFIA (nuclear factor I A)
- TBC1D5 (TBC1 domain family member 5)
- EGFR (epidermal growth factor receptor)
- COL5A2 (collagen type V alpha 2 chain)
- VPS13B (vacuolar protein sorting 13 homolog B)
- UBR4 (ubiquitin protein ligase E3 component n-recognin 4)
- FRYL (FRY like transcription coactivator)
- GMDS (GDP-mannose 4,6-dehydratase)
- EP300 (EP300 lysine acetyltransferase)
- OGA (O-GlcNAcase)
- PRKD1 (protein kinase D1)
- SPTAN1 (spectrin alpha, non-erythrocytic 1)
- UBR5 (ubiquitin protein ligase E3 component n-recognin 5)
- CEP250 (centrosomal protein 250)
- TBL1X (transducin beta like 1 X-linked)
- SRRM2 (serine/arginine repetitive matrix 2)
- PPP6R3 (protein phosphatase 6 regulatory subunit 3)
- USP9X (ubiquitin specific peptidase 9 X-linked)
- DDX39B (DExD-box helicase 39B)
- RAD51B (RAD51 paralog B)
- KIAA1328 (KIAA1328)
- SMG1 (SMG1 nonsense mediated mRNA decay associated PI3K related kinase)
- CUL3 (cullin 3)
- LYPD6 (LY6/PLAUR domain containing 6)
- PDK4 (pyruvate dehydrogenase kinase 4)
- HSPA8 (heat shock protein family A (Hsp70) member 8)
- FBXL7 (F-box and leucine rich repeat protein 7)
- CHD3 (chromodomain helicase DNA binding protein 3)
- PRKCE (protein kinase C epsilon)
- BOC (BOC cell adhesion associated, oncogene regulated)
- KAZN (kazrin, periplakin interacting protein)
- FNIP1 (folliculin interacting protein 1)
- WDPCP (WD repeat containing planar cell polarity effector)
- HNRNPA1 (heterogeneous nuclear ribonucleoprotein A1)
- APLP2 (amyloid beta precursor like protein 2)
- WDR26 (WD repeat domain 26)
- PPFIA4 (PPFI scaffold protein A4)
- SPTBN1 (spectrin beta, non-erythrocytic 1)
- MYH9 (myosin heavy chain 9)
- RERE (arginine-glutamic acid dipeptide repeats)
- DNAJC5 (DnaJ heat shock protein family (Hsp40) member C5)
- KDM6A (lysine demethylase 6A)
- RREB1 (ras responsive element binding protein 1)
- ANKRD11 (ankyrin repeat domain 11)
- RBM26 (RNA binding motif protein 26)
- BTBD9 (BTB domain containing 9)
- KDM3A (lysine demethylase 3A)
- DOCK1 (dedicator of cytokinesis 1)
- LPP (LIM domain containing preferred translocation partner in lipoma)
- PACSIN2 (protein kinase C and casein kinase substrate in neurons 2)
- CSNK1A1 (casein kinase 1 alpha 1)
- ZNF532 (zinc finger protein 532)
- BCKDHB (branched chain keto acid dehydrogenase E1 subunit beta)
- ZNF638 (zinc finger protein 638)
- HERC4 (HECT and RLD domain containing E3 ubiquitin protein ligase 4)
- VPS13D (vacuolar protein sorting 13 homolog D)
- BBX (BBX high mobility group box domain containing)
- FAM13A (family with sequence similarity 13 member A)

Decreased expression (100):
- VIM (vimentin)
- GAPDH (glyceraldehyde-3-phosphate dehydrogenase)
- PTMA (prothymosin alpha)
- RPS6 (ribosomal protein S6)
- RPLP1 (ribosomal protein lateral stalk subunit P1)
- MGP (matrix Gla protein)
- PEG10 (paternally expressed 10)
- RPL34 (ribosomal protein L34)
- RPS8 (ribosomal protein S8)
- IER3 (immediate early response 3)
- RPS24 (ribosomal protein S24)
- RPLP0 (ribosomal protein lateral stalk subunit P0)
- MT2A (metallothionein 2A)
- ZFP36L1 (ZFP36 like 1 zinc finger CCCH-type)
- RPL35A (ribosomal protein L35a)
- HMGA1 (high mobility group AT-hook 1)
- RPS19 (ribosomal protein S19)
- MEST (mesoderm specific transcript)
- RPS23 (ribosomal protein S23)
- PABPC1 (poly(A) binding protein cytoplasmic 1)
- RACK1 (receptor for activated C kinase 1)
- LDHA (lactate dehydrogenase A)
- RPL37 (ribosomal protein L37)
- RPL37A (ribosomal protein L37a)
- TPT1 (tumor protein, translationally-controlled 1)
- HSP90AA1 (heat shock protein 90 alpha family class A member 1)
- RPL28 (ribosomal protein L28)
- RPL12 (ribosomal protein L12)
- RPS14 (ribosomal protein S14)
- S100A9 (S100 calcium binding protein A9)
- RPS12 (ribosomal protein S12)
- RPLP2 (ribosomal protein lateral stalk subunit P2)
- TPK1 (thiamin pyrophosphokinase 1)
- B3GALT1 (beta-1,3-galactosyltransferase 1)
- TUBB (tubulin beta class I)
- HMGB1 (high mobility group box 1)
- CBX3 (chromobox 3)
- PDIA3 (protein disulfide isomerase family A member 3)
- MAP1B (microtubule associated protein 1B)
- RPL19 (ribosomal protein L19)
- COL1A2 (collagen type I alpha 2 chain)
- YBX1 (Y-box binding protein 1)
- RPL23 (ribosomal protein L23)
- ZNF292 (zinc finger protein 292)
- RPS13 (ribosomal protein S13)
- ACTG1 (actin gamma 1)
- FTL (ferritin light chain)
- KPNB1 (karyopherin subunit beta 1)
- PHLDA1 (pleckstrin homology like domain family A member 1)
- POTEF (POTE ankyrin domain family member F)
- BSG (basigin (Ok blood group))
- TIMP1 (TIMP metallopeptidase inhibitor 1)
- SEPTIN7 (septin 7)
- ENO1 (enolase 1)
- RPL11 (ribosomal protein L11)
- RPS4X (ribosomal protein S4 X-linked)
- TUBA1B (tubulin alpha 1b)
- PELI1 (pellino E3 ubiquitin protein ligase 1)
- VDAC1 (voltage dependent anion channel 1)
- FTH1 (ferritin heavy chain 1)
- GOLGA4 (golgin A4)
- RPL7 (ribosomal protein L7)
- KMT2C (lysine methyltransferase 2C)
- TMSB10 (thymosin beta 10)
- P4HB (prolyl 4-hydroxylase subunit beta)
- ATP5F1B (ATP synthase F1 subunit beta)
- LINGO2 (leucine rich repeat and Ig domain containing 2)
- RPS16 (ribosomal protein S16)
- RPS11 (ribosomal protein S11)
- SOX4 (SRY-box transcription factor 4)
- PIBF1 (progesterone immunomodulatory binding factor 1)
- CLINT1 (clathrin interactor 1)
- PNISR (PNN interacting serine and arginine rich protein)
- RNF145 (ring finger protein 145)
- DEK (DEK proto-oncogene)
- RPS27A (ribosomal protein S27a)
- RPL27A (ribosomal protein L27a)
- RPL32 (ribosomal protein L32)
- ANP32B (acidic nuclear phosphoprotein 32 family member B)
- RPL5 (ribosomal protein L5)
- RNF24 (ring finger protein 24)
- GMPS (guanosine monophosphate synthase)
- B2M (beta-2-microglobulin)
- CALR (calreticulin)
- GSPT1 (G1 to S phase transition 1)
- RPS20 (ribosomal protein S20)
- RPL30 (ribosomal protein L30)
- RPS25 (ribosomal protein S25)
- KMT2E (lysine methyltransferase 2E (inactive))
- TP53 (tumor protein p53)
- NFKBIA (NFKB inhibitor alpha)
- COG5 (component of oligomeric golgi complex 5)
- UBC (ubiquitin C)
- P4HA1 (prolyl 4-hydroxylase subunit alpha 1)
- HOXC10 (homeobox C10)
- RPL31 (ribosomal protein L31)
- RPS17 (ribosomal protein S17)
- RPS3 (ribosomal protein S3)
- EIF5B (eukaryotic translation initiation factor 5B)
- BIRC6 (baculoviral IAP repeat containing 6)
